CPC013 MCF7 6H-s1022-10.0
Homo sapiens, Enrichr library LINCS L1000 Chem Pert

Set type: genes differentially expressed after treatment with a drug or compound
Resource: https://clue.io/

Up-regulated or higher (78):
- CEP170 (centrosomal protein 170)
- GRM4 (glutamate metabotropic receptor 4)
- WNT7A (Wnt family member 7A)
- KDSR (3-ketodihydrosphingosine reductase)
- NRXN2 (neurexin 2)
- ENTPD4 (ectonucleoside triphosphate diphosphohydrolase 4)
- COX7A2 (cytochrome c oxidase subunit 7A2)
- MMP1 (matrix metallopeptidase 1)
- CCNC (cyclin C)
- AGL (amylo-alpha-1,6-glucosidase and 4-alpha-glucanotransferase)
- CRK (CRK proto-oncogene, adaptor protein)
- UGDH (UDP-glucose 6-dehydrogenase)
- CNPPD1 (cyclin Pas1/PHO80 domain containing 1)
- GPER1 (G protein-coupled estrogen receptor 1)
- TEX41 (testis expressed 41)
- AK2 (adenylate kinase 2)
- ASCL1 (achaete-scute family bHLH transcription factor 1)
- DACT1 (dishevelled binding antagonist of beta catenin 1)
- ZNF451 (zinc finger protein 451)
- SMNDC1 (survival motor neuron domain containing 1)
- COQ8A (coenzyme Q8A)
- IGHM (immunoglobulin heavy constant mu)
- PDLIM2 (PDZ and LIM domain 2)
- NOP14-AS1 (NOP14 antisense RNA 1)
- BNC2 (basonuclin zinc finger protein 2)
- CD209 (CD209 molecule)
- ESYT1 (extended synaptotagmin 1)
- EI24 (EI24 autophagy associated transmembrane protein)
- PIK3R3 (phosphoinositide-3-kinase regulatory subunit 3)
- DNAH9 (dynein axonemal heavy chain 9)
- CAPZB (capping actin protein of muscle Z-line subunit beta)
- REEP4 (receptor accessory protein 4)
- PKLR (pyruvate kinase L/R)
- ITGAE (integrin subunit alpha E)
- ETAA1 (ETAA1 activator of ATR kinase)
- CDC42EP1 (CDC42 effector protein 1)
- ACTG1 (actin gamma 1)
- COLGALT2 (collagen beta(1-O)galactosyltransferase 2)
- FRMPD1 (FERM and PDZ domain containing 1)
- PTMA (prothymosin alpha)
- FBXO11 (F-box protein 11)
- ANK1 (ankyrin 1)
- SOX11 (SRY-box transcription factor 11)
- BNIP3 (BCL2 interacting protein 3)
- ALG8 (ALG8 alpha-1,3-glucosyltransferase)
- ATXN2L (ataxin 2 like)
- GTF2E2 (general transcription factor IIE subunit 2)
- ULK2 (unc-51 like autophagy activating kinase 2)
- SORBS3 (sorbin and SH3 domain containing 3)
- CNOT1 (CCR4-NOT transcription complex subunit 1)
- CTSS (cathepsin S)
- CACNA1G (calcium voltage-gated channel subunit alpha1 G)
- ACSF2 (acyl-CoA synthetase family member 2)
- PTK2B (protein tyrosine kinase 2 beta)
- HTRA2 (HtrA serine peptidase 2)
- WSB2 (WD repeat and SOCS box containing 2)
- HOOK1 (hook microtubule tethering protein 1)
- AMZ2 (archaelysin family metallopeptidase 2)
- CCR3 (C-C motif chemokine receptor 3)
- ATP6V0C (ATPase H+ transporting V0 subunit c)
- FERMT2 (FERM domain containing kindlin 2)
- NPEPL1 (aminopeptidase like 1)
- COX7B (cytochrome c oxidase subunit 7B)
- MISP (mitotic spindle positioning)
- CEP76 (centrosomal protein 76)
- FOXM1 (forkhead box M1)
- TCF7 (transcription factor 7)
- CRYZ (crystallin zeta)
- COL19A1 (collagen type XIX alpha 1 chain)
- ACTB (actin beta)
- HOXD11 (homeobox D11)
- KIAA0753 (KIAA0753)
- DLG5 (discs large MAGUK scaffold protein 5)
- NFKBIA (NFKB inhibitor alpha)
- FNDC3A (fibronectin type III domain containing 3A)
- NPRL3 (NPR3 like, GATOR1 complex subunit)
- CINP (cyclin dependent kinase 2 interacting protein)
- FAM168A (family with sequence similarity 168 member A)

Down-regulated or lower (63):
ACRV1, ADAMTS8, AFF1, AKR1C1, ANK2, ANKRD36BP2, APOOL, ASS1, ATP2B2, ATP5PF, B3GAT3, BBIP1, BCAT2, BDH2, BEX4, BSPRY, BZW1, CACNA1I, CDK10, CDK16, CHAF1B, CLUL1, CYP2A7, DDX28, DICER1,
DMP1, DNASE2, DPF2, DR1, DYNLL1, ECEL1, EIF2B3, ERG, EXOSC5, GRM2, ID4, INF2, ITGA4, KLHL21, KXD1, L1CAM, LDAH, LHFPL6, NFE2L2, NPAS2, NUP160, OARD1, OGDH, PRB1, RAB3GAP1,
RBKS, RFC2, RPP38, SGCB, STMN1, SUB1, TMEM109, TSPAN6, WDR83OS, YME1L1, ZNF148, ZNF821, ZSCAN2
